Gene set: LJP009 MCF7 24H-AZD-1480-10
Species: Homo sapiens
Database: Enrichr library LINCS L1000 Chem Pert
Set type: genes differentially expressed after treatment with a drug or compound
Resource: https://clue.io/

Up-regulated or higher (51):
- SCGB1A1 (secretoglobin family 1A member 1)
- PRR7 (proline rich 7, synaptic)
- GDF15 (growth differentiation factor 15)
- PEG3 (paternally expressed 3)
- H2BC21 (H2B clustered histone 21)
- CDKN1A (cyclin dependent kinase inhibitor 1A)
- PLAT (plasminogen activator, tissue type)
- DLK1 (delta like non-canonical Notch ligand 1)
- PSCA (prostate stem cell antigen)
- CHIC2 (cysteine rich hydrophobic domain 2)
- PLCB4 (phospholipase C beta 4)
- AGR2 (anterior gradient 2, protein disulphide isomerase family member)
- FGF13 (fibroblast growth factor 13)
- OSR2 (odd-skipped related transciption factor 2)
- LMNA (lamin A/C)
- NEFL (neurofilament light chain)
- DNAJB2 (DnaJ heat shock protein family (Hsp40) member B2)
- NPTX2 (neuronal pentraxin 2)
- FAM13A (family with sequence similarity 13 member A)
- TFPI2 (tissue factor pathway inhibitor 2)
- ACTC1 (actin alpha cardiac muscle 1)
- TFAP2C (transcription factor AP-2 gamma)
- FABP4 (fatty acid binding protein 4)
- AREG (amphiregulin)
- ID1 (inhibitor of DNA binding 1)
- GSN (gelsolin)
- PPARG (peroxisome proliferator activated receptor gamma)
- H2AC6 (H2A clustered histone 6)
- TXNIP (thioredoxin interacting protein)
- RPL39L (ribosomal protein L39 like)
- MYH10 (myosin heavy chain 10)
- SRPX (sushi repeat containing protein X-linked)
- MEOX2 (mesenchyme homeobox 2)
- EIF5A (eukaryotic translation initiation factor 5A)
- SFRP1 (secreted frizzled related protein 1)
- SHC1 (SHC adaptor protein 1)
- TFF1 (trefoil factor 1)
- PIK3R3 (phosphoinositide-3-kinase regulatory subunit 3)
- RPL37A (ribosomal protein L37a)
- MAP1B (microtubule associated protein 1B)
- SEMA3C (semaphorin 3C)
- SNAI2 (snail family transcriptional repressor 2)
- FBN2 (fibrillin 2)
- DDB2 (damage specific DNA binding protein 2)
- PLSCR3 (phospholipid scramblase 3)
- POLR1D (RNA polymerase I and III subunit D)
- ALDH1A3 (aldehyde dehydrogenase 1 family member A3)
- S100A11 (S100 calcium binding protein A11)
- NLGN4X (neuroligin 4 X-linked)
- DDIT4 (DNA damage inducible transcript 4)
- SESN1 (sestrin 1)

Down-regulated or lower (25):
ALG8 CHST15 COL10A1 CSRP2 FCGR3B FEN1 GLUL ID2 LTF LYZ MMP12 MMP9 PNP POLE2 PRDX4 PTPRN2 RFC5 RGCC SMCO4 SOD2 SRGN SUZ12 TCERG1 UBE2C VNN1
